# Intracerebral Hemorrhage Inflammatory Ich GSE125512 1

Organism: Homo sapiens
Source: Enrichr library RNAseq Automatic GEO Signatures Human
Set type: genes differentially expressed between conditions of a GEO RNA-seq study

Up-regulated or higher (250):
POLR2C, H2AC15, CDC42EP2, C2orf69, TMEM106B, BTAF1, PIWIL1, EPC1, ORMDL1, ZNF226, RBMS3, CLK1, LMBRD1, TUT7, GCNT1P3, ARID4B, LRRC42, CCDC102B, AC006042.8, SLC41A2, ZNF93, RP11-505K9.4, PRMT9, ODR4, PDE3B,
NDEL1, GPATCH11, ZNF276, HENMT1, RP11-452D12.1, JADE1, RP11-213G2.3, FMN1, GGNBP2, ZNF826P, RP11-33B1.1, TIGD7, NSMAF, CXCL6, GRAMD1C, LONP2, GPR155, RPGRIP1, FSD2, OSBPL9, CFAP36, MED15P9, ORM1, SLF2, AK7,
ZMYM5, ZNF586, RBM5, SMC4, FBXO28, RBM15, ERVK3-1, RGS2, AMY2B, KIAA0586, ZNF417, MSH6, KIFBP, H4C15, RESF1, COL9A2, MAPK8, BBIP1, TMEM39A, IGKV1D-39, PDCL3P4, GOLGB1, RP11-444E17.6, ZNF350, ZNF677,
ZNF776, TRMO, RP11-365F18.3, CCDC28B, CLDND1, APOC1P1, AC009967.3, ZNF132, KLF9, DDX5, MYO5C, SRSF5, ZNF682, ZNF182, PHF1, CSTF2T, TNFSF8, RBM14-RBM4, EFHC2, KRT18P59, MPZL2, UNC5CL, ZNF784, ORC3, ATOSA,
AK6, FOS, DIS3, PMS2P4, ZNF655, RP11-486A14.1, ECHDC3, ZNF252P, CWF19L2, DGKH, SMCO3, OARD1, RHOT2, SURF6, CIPC, ZNF658B, OSTCP1, RP11-635N19.2, NEMF, EXOSC8, PFKFB2, GABARAPL1, RNPC3, USP53, ZNF33A,
MOB3C, SLC7A9, TLR4, SPIDR, TBC1D15, AMZ2P1, SLA, WDR48, NME8, SESN1, PLK3, ASB14, MINDY4, SUB1, CAPN7, USP16, ZNF14, IKZF5, ZNF155, KBTBD6, IL18R1, PIK3C3, ZBTB37, ZNF705EP, KARS1P1,
PPWD1, DYNLT4, POC1B-GALNT4, EMC2, MTND4P15, STK17A, ZNF117, RPL21P121, CDC37L1, CCDC39, ERN1, ANKRA2, CCDC82, MANF, ESRRG, MPZL3, CFAP58, XX-CR54.1, CLEC4D, FBXO3, AC007899.3, TRA2A, CBY1, TYW5, PRPF38B,
THAP6, KIF27, CEP57, SMC5, LSM8, STAG3L1, C14orf93, ARHGAP15, CIRBP, PPP1R2, RP11-144O23.22, NDC80, TBC1D10C, PUSL1, GLCCI1, H3C1, TM4SF19, ZNF211, ZNF383, ITPKC, HAS3, RP11-142I2.1, ERGIC2, HS3ST3B1, POLR3G,
SEC22B, PDXP, NDUFAF7, TBC1D7, RPL7P17, N4BP2L2, AGL, FBXO4, YTHDC1, TUBB4BP2, HCG27, ZBED10P, RNF103, ERLIN1, RBM25, ZNF334, MTNAP1, CYP27C1, PSMA3, MEGF6, KDELR3, ESF1, KRT42P, FANCD2, ATL2,
PJVK, FAM86B1, P2RX3, DENND6A, RGS17, EXO5, CBX7, TLK2, CENATAC, GCC2, RBM39, ARGLU1, CNOT10, VWA8, BRCA1, ZNF274, ZNF625-ZNF20, B4GALT4, ANKK1, MECR, RP1-228P16.1, ERGIC1, BRD8, SRSF11, FAM184B

Down-regulated or lower (250):
AC010970.2 ACAT2 ACO2 ACSM1 ACVR1 ADGRA2 AGPAT3 ALOX15 ALPK3 ANKRD33B ANPEP ANXA8L1 AP003419.11 ATP13A1 ATP5MF BACE2 BCL2L13 BMAL2 BMF BRI3BP BTBD3 BTBD6P1 C1orf198 C1QTNF7 CA2
CD151 CD24 CD274 CD300LB CD99 CDC14B CDK2AP1 CDKN1C CEP63 CHST7 CIDEB CKB CLC CLCN5 CLIC4 CLPB CMBL CMTM5 CORIN CPA3 CSF1R CSRP1 CST3 CTAGE6 CTSA
CX3CR1 CYBB DCLRE1B DDIAS DENND1A DESI1 DHRS4L1 DIAPH2 DNMBP DPY30 DYNLRB1 EEPD1 EFNA4 EIF4EBP3 ELANE ELOVL1 F13A1 FAM110A FAM89B FKBP4 FSTL1 GABRR2 GALNT10 GAS2L1 GDPD5
GOLPH3L GPR162 GRHL2 GRK3 H2BC12L HBA1 HBA2 HCAR3 HNRNPRP1 HORMAD1 HPSE HRH4 HSD3B7 HSF1 HSPD1P11 HYAL2 ICAM1 IFI30 IFNA20P IFNK IGF2BP3 IL2RG IL5RA ILK IQCE
IRS1 ITGA2B ITGB3 ITGB5 ITSN1 JAM3 KCNH2 KCNH3 KLHL17 KLHL6 KMO LFNG LGALS9 LRP1 LRRC37A15P LST1 LTBP1 MARCHF3 MARCO MED12L MGLL MICB MOB3B MT-CO2 MT-CYB
MT-ND3 MT-ND4 MUM1 MYB MYL9 MYO18A MYOF NBPF2P NFKB2 NFKBIE NIBAN2 NREP OLIG1 OLIG2 OSBPL10 P2RY14 P2RY2 PAPSS1 PDGFC PDLIM1 PDLIM5 PEX14 PI3 PKM PLAC8
PLAGL2 PLCXD3 PLEKHG4B PLEKHM3 PLLP PLOD2 PLXNB2 PLXND1 PMM1 POU2F2 POU5F1P5 PPM1N PSME2 PTCHD3P1 PTGDR2 PTGER3 PTGFRN PTPN9 PTX3 RAB13 RCBTB2 RELB RFNG RHOBTB1 RHOQ
RIPOR1 RP1-217P22.2 RP11-347C12.3 RP11-384B12.2 RP11-555K12.2 RP11-562A8.1 RP11-568G11.4 RP11-603J24.9 RP11-762H8.2 RP11-814E24.3 RP13-644M16.4 RP4-809F4.1 RPL17P50 RRAS RUNX1 S100A10 S100A4 SAMHD1 SCD SELP SEMA7A SERPINB2 SESTD1 SETD7 SH3BGRL3
SIAE SIGLEC10 SLAMF8 SLC35C1 SLC37A1 SLC45A3 SMARCAL1 SNCAIP SNTB1 SOWAHC SOWAHD SREBF2 ST13P10 STARD10 SUCNR1 SUSD1 SZRD1 TAS2R18P TBC1D3B TEC TEP1 TESK2 TICAM2 TMC5 TMEM219
TNF TNIP1 TPM1 TPP1 TRAF3 TREML1 TRERF1 TRIM21 TRIM36 TTL TTLL7 TUSC2 TXNL4A UBE2L3 UBE2S UGT2B11 VAT1 VSIG10 WASF1 YEATS2 ZNF316 ZNF341 ZNF710 ZNRF1 ZPBP2

Study: GSE125512
